Gene set: Elimusertib hydrochloride_A549
Species: Homo sapiens
Database: Harmonizome dataset Tahoe Therapeutics Tahoe 100M Perturbation Atlas
Description: Elimusertib hydrochloride perturbation in A549 cell line (Tahoe Therapeutics)
Set type: drug perturbation
Association: gene-drug perturbation associations by differential expression of gene following drug perturbation
Measurement: gene expression by RNA-seq

Increased expression (100):
AKAP12, VIM, CRIM1, PPP1R15A, HNRNPA1, MYH9, SPTBN1, ACTN4, FLNA, PLOD2, RNF213, MYO10, ALCAM, CMIP, HSP90AA1, LIMCH1, PLEC, GBE1, ZSWIM6, HIVEP2, LDHA, TNFAIP2, HERC4, SOD2, CA12,
IGFBP3, KRT18, HSP90AB1, PABPC1, MYOF, EGFR, PKM, HSP90B1, DOCK5, EXT1, SAMD4A, FN1, NPM1, IGF1R, DSPP, MYO1E, HNRNPA2B1, ANXA4, EFNA1, BICC1, DST, HDGF, CAVIN1, RPL4, RPS4X,
ACLY, EEF2, EIF2AK2, TNIP1, EEF1G, PCBP2, KYNU, HNRNPU, SPTAN1, SMAD3, LMNA, FAT1, RBPMS, LMO7, TRIO, CANX, NR5A2, MYO1B, GALNT2, CEMIP2, RPL7, BASP1, PDLIM5, NFE2L1, TNFAIP3,
SEPTIN9, DNAJA1, BNIP3L, TGFBR1, FAM107B, RBMS3, ARHGAP42, FOSL2, UACA, MAP7, SHB, AUTS2, PALLD, NCOR2, ATF4, NR3C1, OPTN, RPS17, GNPDA1, PTPRJ, SET, MBNL2, NFE2L2, SLC41A2, TNS3

Decreased expression (100):
GAPDH, FTL, ITGB1, STC1, ITGA2, THSD4, ARHGAP26, CYP24A1, GRB10, MT2A, EFNA5, PHLDB2, PDE10A, MT1X, DCBLD2, OSMR, PITPNC1, HIF1A, USP3, TFPI, ANXA2, KCTD9, CD55, ACTG1, FMNL2,
EGR1, RICTOR, MAML3, VMP1, PAPPA, ASPH, VEZT, GPCPD1, TMSB10, RIN2, RTN4, NCOA7, TANC2, PTPN12, EHBP1, NF1, NAMPT, RAI14, SMURF2, FGD6, RPS19, IGFBP4, KDM7A, ECT2, ITGB5,
NPC1, DGKD, SPAG9, CEMIP, MCTP1, GOLGA4, BMAL2, ABTB3, NFAT5, CCDC88A, HELZ, ZFAND6, ARHGAP5, NRIP1, SLC38A2, SEMA4B, SLC38A1, PTGS2, TM4SF1, SBF2, KRT81, RASA2, BIRC6, CEP95, ATG7,
PDE4D, RPS24, FNDC3B, MKLN1, EPAS1, AGFG1, HMGA1, CD44, WDR45B, BMERB1, DDX5, AP3B1, RBM39, EIF1, PUM2, THOC2, PFN1, ATP13A3, PRAG1, BTG1, MAP3K2, KLF7, PDE8A, HMGA2, RPLP1
